# Tet1 (DataSet_11_191)

Organism: Mus musculus
Source: KnockTF
Method: differential expression after knockdown or knockout of a transcription factor or cofactor; direction is not given

Most changed genes, in the source's order (500):
Igf2 Cdx2 Coxfa4l3 Sct Bmp4 Krt18 Lefty1 Tmprss2 Wnt6 Krt7 Tinagl1 Slc40a1 Pde1b Krt8 Lefty2 Rhox6 Rhox5 Rbp1 Bmp8b Rhox9 Cryab Htra1 Nicol1 Bahcc1 Pitx2
Ly6a Nppb Trh Tgm2 Elavl2 Gpt2 Csn3 Gdf1 Tbx3 Ndrg1 Lgals3 Cmtm7 Bmp1 Pcsk9 Ap3b2 Krt17 Lxn Irx3 Pmp22 Rragb Errfi1 Celsr3 Pdzk1 Slc38a5 T
Cited1 Mmp3 Pla2g1b Smoc1 Htr1d Rab15 Cyba Lhfpl2 Klk8 Ahnak Emp1 Wnt7b Mras Pdlim3 Cldn5 Otx2 Lgals1 Pdgfa Chac1 Saa3 Eps8l2 Slc25a20 Prl2c3 Tacstd2 Anxa3
Nmral1 Nup210 Gprc5a Mthfd2 Ddx25 Cbx3 Stard10 Trim67 Aard Pycr2 Tagln2 Mfge8 Rgs9bp Col4a2 Tcea2 Fabp3 Tns4 Rasd2 Gstm2 Ak1 Kbtbd2 Snx10 Rsph1 Ctdspl Dtx1
Gjb3 Col4a1 Phlda3 Nt5dc2 Scd1 Alox12b Slc35c1 Kctd1 Vgll3 Pnma2 Pigh Blvra Tesc Rps6kl1 Mapk12 Phlda1 Pif1 Hebp1 Dbp Prr13 Egr4 Vgf Pepf Pon2 Kdelr3
Bin1 Hes6 AU018091 2200002D01Rik Tmem121 Fgf15 Cyp2s1 Krt19 Fgf17 Usp18 Cd63 Actg2 Aqp3 Cldn3 Atp10a Limch1 Myadm Anxa2 Anxa5 Kcnk5 Ppp1r9b Herpud1 Hoxc9 Smarca1 Dab2
Slc45a3 Hbegf Cxcl1 Lox Ifitm1 Mapkapk2 Lypd2 Flnc Vgll4 Rbms1 S100a11 Tro Sgpl1 Eomes Ltb Lrp2 Tex19.1 Cdkn1a Card10 Prl2c4 Stab1 Polr1a Timp3 Cldn4 Rab6b
Plk2 Cycs Elf5 Mest Rxra Lad1 Bcl9l Chst8 Adk Rdm1 Blvrb Itgb4 Csrp1 Irf1 Sort1 Slc1a4 Pou3f1 Dtx3l Dsg2 Phox2a H19 Smarcad1 Arrdc4 Pcsk6 Ifitm3
Mmp10 Rhoc Nt5c3 Cds1 Nphs1 Sertad3 Nherf1 Mapk11 Slc27a2 Sulf1 Fndc3b Slc28a1 Snx24 Clstn3 Sdc4 Psap Cox7a1 Pcgf5 Rhox4d Cbr3 Ahi1 Zic2 Echdc2 Prr19 Ubr7
Ass1 Bmp7 Nptn Actn3 Tle6 Pcbp1 Tex264 Plekhg3 Mad2l1 Isy1 Gtf2i Cercam Ezh2 Inhba Lrp12 Dbndd2 Sidt2 Timp1 Tdrd12 Atp2a3 Mef2b Sqstm1 Uchl1 Scarf2 Diras1
Tmem9 Nudt19 Id2 Snx33 Chchd6 Arfgef1 Mast3 Aim2 Tmbim1 Tagln3 Prmt5 Itpka Igfbpl1 Ca12 Camk2n2 Emb Psmb10 Ankhd1 Tuft1 Fkbp9 Klhl7 Pdgfb Hspb8 Fam169b Ethe1
Sparc Slc29a4 Susd4 Slc43a1 Commd3 Fez2 Irf2 Serbp1 Zfhx2 Dlx3 Fam13c Lmnb2 Cd82 Clic1 Casp2 Foxa3 Usp28 Slc38a2 Ccdc80 Sccpdh Igf2bp3 S100a10 Plaur Kif5c Mid1ip1
Fhl2 Foxn4 Reep3 Reep5 Slc7a3 Timp2 Abcb1b Nbl1 Slc46a1 Ahcy Mgat4b Tnfrsf12a Syngr3 Ppfia3 Carhsp1 2410137M14Rik Gbp3 Dusp8 Crmp1 Fam171b Fsd1 Slitrk5 Arhgap8 Nuak2 Emp3
Reep6 Dcxr Lima1 Llgl2 Homer2 Aox3 Bcl6 Klf4 Rbm47 Slc4a7 Rims3 Tmbim6 Vegfb Dpysl2 Litaf Pcgf1 Arpc1b Thop1 Crabp1 Btbd2 Spr Smyd5 Hsd17b8 Fbxw17 Add3
Rhobtb3 Fgfr2 Eras Slc6a8 Sfn Sri Arl8a Ca13 Syn1 Wnt4 Slc12a2 Ruvbl1 Tlr2 E2f1 Vat1 Egr2 Acta2 Igsf9 Folr1 Dppa3 Arf3 Myl3 Dcn Apcdd1 Skap2
Nudt18 Sv2a Mcm2 Gng13 Myo1e Bcas1 Rasgrp1 Syp Gprasp2 Kctd10 Hyi Pygl Pbk Arhgef5 Fgd2 Asphd2 Usp39 F2rl1 Hey1 Csrnp2 Ramp2 Plekhb2 Cdc5l Fam171a2 Fam114a2
Mmp9 Serpina3m Slc5a5 Cbs Tgfb1i1 Casp8 Igfbp4 Dlk1 Myo5b Xkr5 Bet1l G3bp1 Ttf2 Socs3 Nkx6-3 Ca14 Igsf21 Fbp2 Irak3 Pcbp4 Suclg1 Bzw2 Aebp2 Sox21 Mbnl2
Atp1b1 Tbl2 Ccnd3 Pdia4 Spry4 Dlg5 Sema5b Zswim4 Phlda2 Prkcd Galnt9 Dusp11 Lgi2 Frat2 Unc5b Laptm5 Prl2c2 Ing2 Elovl1 Capn2 Atg16l2 Slc4a2 Cpm Aldoc Ide
Anxa11 Zfp36l1 Vma12 Stk17b Kctd15 Fign Ppl Nid1 Col5a1 Il1rl1 Hs3st3b1 Actc1 Ltb4r1 Lrrc51 Eno3 Fam168a Gtpbp6 Ppargc1b Ptpn14 Nxf7 Rnaset2b Smad6 Plekha1 Zfp41 Capn6
Mrpl53 Ybx2 Vamp4 Sec14l1 Eeig1 Cpne2 Prrg3 Frmd6 Phf21b Prrx2 Flywch2 Lsm5 Tap1 Isyna1 Dusp14 Creb3 Spint1 Srm Cstb Rasgrp4 Sh3kbp1 Insm1 Stc2 Mns1 Gclm
